CPC014 PC3 24H-trichostatin a-10.0
Homo sapiens, Enrichr library LINCS L1000 Chem Pert

Set type: genes differentially expressed after treatment with a drug or compound
Resource: https://clue.io/

Up-regulated or higher (151):
A4GALT, ACAT2, ACO2, ACOX1, ACRV1, ADD3, ADH5, AHCYL2, AK2, AKR1C2, ANGPT2, AOX1, AP1S1, AP1S2, APBB2, APMAP, APOA1, APOE, APOOL, ARHGAP28, ARHGEF18, ARID1A, ARSD, ASB4, ATP6AP2,
ATP6V0A2, ATXN2L, AVEN, BAP1, BBIP1, BCL7C, BMP15, BRCA2, BZW1, C1QA, C1QB, C9ORF38, CA12, CA4, CA5BP1, CACNA1D, CALD1, CAPN10, CBFA2T2, CCKBR, CCNA2, CCND1, CCND2, CD58, CD6,
CDC14B, CDK10, CDK13, CDKN2A, CHRDL1, CLCN7, CLDN18, COL1A1, COPS7B, COPS8, CORO1A, CRH, CYP39A1, DCTD, DHRS12, DNMT3L, DR1, DSG2, DST, DSTNP2, DUSP5, ECEL1, EDA, EDEM3, EI24,
ELK1, EMG1, ENPP1, EPB41L1, ERBB3, FAM174C, FAM53C, FAS, FBXL12, FBXO24, GADD45A, GHR, GNAI3, GNAQ, GOLGA1, GRK6, GRM1, GSC2, GTF2E2, HDAC6, HIGD1B, HLA-DRA, INPP1, ISYNA1, LAMA3,
LAP3, MAP2K2, MEIS3P1, MELK, MT1G, MTERF3, MTF2, MTMR7, MXI1, NAXD, NBR1, NCR3, NEU2, NFKB2, NOTCH1, OAT, ODR4, OGFOD3, OGFRL1, PAGR1, PBX1, PDE3B, PDGFRA, PMEPA1, PNP,
PPP1CC, PRAMEF11, PRPSAP2, RAB3GAP2, RANBP9, REX1BD, RPAIN, SLC5A6, SMC1A, SRCAP, TAF1A, TCP10L3, TCP11L1, THAP12, TMEM230, TMEM97, VCAM1, WASHC3, WWC2, XK, ZNF586, ZNF813, ZNF814, ZNF816, ZWILCH,
ZWINT

Down-regulated or lower (160):
AASDHPPT ABCA2 ACSBG1 ACTR2 ACTR5 ACVR1 ADSL AGER AKR1C1 AKT3 ALMS1 ALX3 AMH AMIGO2 AP1M2 APAF1 APPBP2 ARHGEF40 ARID4B ARL3 ASB1 ASGR1 ASNS ATP2A3 ATP6V1D
ATRX BHLHE40 BLCAP BLK BMP7 BOP1 BRD4 BRF2 C2CD2 CADM4 CALML3 CALML4 CAMK2G CAPN3 CCL19 CCL5 CD47 CDC16 CDH18 CDHR5 CDK5RAP3 CDKL5 CDKN1C CDV3 CEACAM5
CENPE CHAT CHRNG CNOT7 COIL COMMD4 CROCC CROCCP3 CRY2 CSPG5 CTAG2 CYP1A1 CYP2D6 DAXX DBN1 DBP DCAF7 DCK DDOST DDR1 DDX18 DEGS1 DMAC2L DOK2 DUSP3
DUSP4 DYNC2LI1 EED EFNA4 EHBP1 EHMT1 ELF4 EPHA4 EPRS1 FAM13A FBLN2 FDFT1 FGF18 FGFR2 FHL1 FOSL1 FRZB FTSJ1 FZD1 GAPDH GATA3 GFI1B GK GLOD4 GMIP
GNPDA1 GPR161 GTF2A1 GTPBP4 HK2 HLA-DMA HNRNPH3 HR44 HROB IARS2 IFNA14 ILK JMJD6 JPT2 KNG1 KNL1 LINC00574 LINC01565 LYRM1 MOG MTCL1 MVB12B MYBL2 MYL9 NALF2
NIPSNAP1 NPRL3 NUDT21 NUP133 NUS1P3 OXCT1 PLEKHH3 POLG2 POLR1HASP PPAN PSG6 PSME2 PTPRC RAB21 RECK RUVBL1 SH3BP5 SLC25A46 STAT5B TCERG1 TIMM17B TOP2A TOX4 TSSK2 TUBB6
UBE3B URI1 VPS72 ZC2HC1C ZNF839 ZNF84 ZNF93 ZNRF4 ZRSR2 ZYX
